Gene list: BRD-K83487481
Species: Homo sapiens
Database: Harmonizome dataset LINCS L1000 CMAP Chemical Perturbation Consensus Signatures
Set type: small molecule perturbation
Association: gene-small molecule associations by differential expression of gene following small molecule perturbation
Measurement: gene expression by L1000 assay

Increased expression (207):
XPA, MCM6, ZMYM1, SNAPC5, TRAPPC13, MRPL46, CDH7, ZBTB20, KNOP1, KIF18B, MTIF2, HOXA10, BARD1, CBX3, ZNF613, MAGOHB, CSTF1, QTRT2, ULK2, TSKS, UMPS, PVT1, TMEM177, LBR, CASP1,
SLC8A1, TMEM186, FERRY3, ZNF391, MYBL1, KIR2DL4, KRTAP2-4, CADM1, FGF3, POLE2, ZNF180, PDX1, ZNF500, SLC4A8, COQ6, CDH10, KRABD4, S1PR5, NUP42, TMEM268, ETV4, OR2J3, ZNF623, ICE2, KCNJ10,
ERI2, THG1L, DNMT3L, GEMIN6, RAB40AL, RTCB, RAD51C, MRM2, QTGAL, RNF43, GIN1, GNLY, PAX4, RAD54B, FOXF2, NDUFA6, KLK2, EPN3, TRMT61B, PRIM1, REV1, TNP2, H4C7, MED31, MRPS11,
H4C1, FASTKD2, UQCR10, FAM135A, CHMP4A, MME, CPLANE1, PYROXD1, SP110, GNG10, ZFP2, CDH9, TXNRD3, SPOCK3, NETO2, PALB2, DTYMK, WWC1, TRIM14, MC3R, TRPM8, SFMBT1, NUP43, POPDC2, WDHD1,
XCR1, TTC31, GUCY2F, ZNF544, HTR4, PWP1, TEX12, COQ2, ORC5, IFNW1, DNAJA3, NSMAF, PNPLA4, CADM3-AS1, NEK3, ZNF839, AAGAB, THNSL1, NUP107, TMEM35A, NOC3L, MTNAP1, RGS12, OGN, IL12B,
OR2F2, DPEP3, TBC1D30, DEPDC1B, MYO19, UNG, TACO1, CCNB2, CASP8, TGFBRAP1, BLVRA, KLK3, FAM111A, OXLD1, SLC49A3, CC2D2B, NR2F6, HEMK2, NMT2, NUP37, IRX4, LRRC3, ATXN7L1, TTC12, DKK3,
XPO4, MTMR7, TMEM62, EXOSC2, DUS4L, GRM5, PON2, DHODH, ADGB, JHY, PIN4, MCAT, BRME1, SEC14L3, C1orf21, ABO, TRMU, CNTLN, VENTX, YTHDC2, ANGEL2, DTWD1, IFNA1, IQCH, COQ7,
PPCS, ATF1, TFAP4, WDR73, TRAPPC3, THOC5, PPY2P, KCNAB1, COL8A2, SPOCK1, TUBB6, APTX, SULT2B1, CDH4, DACH1, CCDC82, ADGRE1, SULT1B1, PIGL, PLEKHA5, SBSPON, TXNRD2, AKAP10, MPZL2, LILRA1,
MRPL58, NDUFA9, NPHP1, KCNA1, SYNJ2BP, PLA2R1, RRP15

Decreased expression (174):
NFIL3, CDK2AP2, CLK3, CDKN1A, RGS16, WAS, TNFAIP3, PRDX1, ATP1A1, TRIB1, COPA, PER1, NEU1, PDIA4, BTG1, PPME1, NADSYN1, RCAN1, FNDC3B, CEMIP2, DDIT4, TTC3, HDAC5, NFKB1, STX1A,
GFPT1, PNP, RELA, IER3, ARID3B, NFKBIA, ABTB2, SLC39A14, NFE2L1, HSPA5, AKR1A1, SNAI1, ZNF335, TP53BP2, MAP1A, PRSS53, COQ8A, STIP1, ELMO1, HSP90B1, RNMT, RNF19B, LRRC59, TSC1, ALDH18A1,
NPC1, MLEC, SEC13, XBP1, SUSD6, GSR, ATP6V1B2, HERPUD1, CSF1, OSBP, CCL20, TENT5A, ARMCX3, KDM2A, MCM2, NR4A2, VPS13D, WBP1L, NR4A3, RAD9A, WDR1, TXNRD1, RRAGD, ARHGEF18, SLC17A5,
GFPT2, STX3, IKZF5, GOLGA4, SLC17A9, CTR9, SORT1, CWC25, MED17, INSR, BHLHE40, RABAC1, ATG13, SF3B2, GOLGA2, SMURF1, FOSB, SPSB1, PLAUR, KDM1A, DGKD, GEM, RSRC2, USP11, INPP5A,
CXXC1, HLA-B, WHR1, NXF1, GPBP1L1, HIPK1, SOCS1, CPD, MAGED1, DNAJC6, PITRM1, SPAG9, SQSTM1, HECTD3, NDEL1, ELOA, PRR14, DNAJB6, DYRK1A, NKRF, HLA-E, SNIP1, LSS, BRINP2, SLC43A1,
DNAJC3, SOD1, PJA2, HAMP, DHCR7, KLHL21, SAFB, PLPP3, AGT, ITPKB, TSC22D3, ELF1, ATP6V1H, GPI, COPB1, MKNK2, MAP1LC3B, ZNF862, GPX3, RHOH, CRELD1, DDX24, ZSWIM8, BRPF1, COPB2,
GLRX, PGD, SEL1L, ITPKC, ELL, EIF2AK3, SLC2A3, TSPYL2, NAB2, DYNC1H1, RNF10, KLF9, PCYOX1, TSLIG3A, ATP2A2, FTSJ1, ATF3, COPG1, UBE2H, PTPN1, P4HA2, RUNDC3A, SEC31A, HP
